# KLHDC7A

Organism: Homo sapiens
Source: CM4AI KOLF21J CRISPRi Gene Perturbation Atlas, Harmonizome

Up-regulated genes (202):
ABCA8 ABHD16A ACOT12 ACP4 ACSL6 ADH1B AHSG ALDH4A1 AMIGO1 APLNR APOH ARL6IP1 ATP5PO B4GALNT2 BAG2 C11orf42 C1QTNF9B CASQ2 CCL27 CFAP206 CHI3L2 CHRFAM7A CHRNA1 CIMAP1A CISH
CLCNKA CLDN2 CNOT4 COMP COX7B2 CPB1 CSMD2 CTTN CXorf65 CYSLTR1 DDX49 DEFB1 DENND2C DLK1 DNAH12 DTHD1 DYNAP DYTN EML2 EMX2 ENPP3 EXTL1 EZHIP FAM180A FBP1
FEZ2 FNDC5 FUT3 GADL1 GALK1 GARIN6 GATA6 GIMAP4 GINS4 GJD4 GLYAT GML GPR55 GSTA1 GYPB H1-6 HARS1 HBB HDAC7 HES3 HHATL HOXA10 HSD3B2 HSPB9 HSPH1
HUS1B IGFL3 IGFL4 IL36R INTS14 IRF4 IRX4 ISY1 KIAA0319 KIAA1755 KIF3B KLHL18 KRABD1 LCN15 LEMD3 LHX9 LITAFD LOC107986837 LPAR5 MAGEA10 MAJIN MLC1 MLN MROH2B MS4A13
MSC MT3 MUC5AC MYEOV MYF5 NANOS3 NAPSA NCKIPSD NEDD4 NPFFR1 NR1H4 NRGN NT5DC3 OMA1 OOSP1 OR10K1 OR13A1 OR4D9 OR52N4 OR9A2 OSTM1 PAGE2B PANO1 PARP3 PCDHA8
PCDHGB4 PDIK1L PDYN PLCZ1 PLG PLVAP PMP2 PNMA5 PRDM7 PROCR PRR18 PRSS38 PSG8 PTPN22 PTTG2 PVRIG QTMAN R3HDML RBBP9 REN RGSL1 RLIM RNF13 RPH3AL RPRD2
RRM2 SBSN SDHAF3 SDSL SELENOS SELPLG SLC25A31 SLC9C2 SMYD1 SOX1 SP8 SPATA1 SPDYE11 SPINT3 SRARP SST SSTR5 STEAP4 SYAP1 SYNGR4 SZRD1 TACR2 TAF7L TAS2R50 TDRD9
TFEC TGM7 TM4SF20 TMEM132D TMEM202 TMEM217 TNFRSF19 TNFSF10 TOPAZ1 TRABD2B TRIM50 TRIM60 TRPV5 TTC39C TUBB8B UBIAD1 UGT2B7 VCX3B WDR87 YIPF7 ZAP70 ZAR1L ZFYVE1 ZNF101 ZNF441
ZNF507 ZRSR2
